Organism: Homo sapiens
Source: Enrichr library Proteomics Drug Atlas 2023
Set type: proteins whose abundance changes after treatment with a compound
Resource: https://www.nature.com/articles/s41587-022-01539-0

Up-regulated or higher (140):
TP53I3, CALU, EHD2, PMF1, PNPO, COA5, DDAH2, SH3BGRL, RIOX1, HLA-F, PDCD4, HSPG2, DPP4, CARD8, CTNND2, TRIAP1, LMBRD1, STARD5, FAM117B, SLC25A30, HNRNPA1, CLIC3, STAT2, SEMA3C, FKBP1A,
ZYX, METTL22, PAFAH1B2, CDPF1, LCP1, MYRF, GALNT5, AKT1S1, PTMS, RFNG, PPIE, NR3C1, SOD1, RTN4R, PFKFB1, ADD3, ART5, SAMD12, RAB5B, TUBB4A, ENO1, STMN1, CFAP36, MSRB2, MGMT,
ZNF185, PRR36, ZNF320, TMC4, PSME1, ZNF446, ALKBH6, FUBP1, ZNF707, NR4A2, GK5, DDA1, CRIP1, S100A2, ZNF395, SSNA1, FAM161A, ARID5B, PRSS8, ASIC1, CLU, TST, CROCC2, CLSTN3, SYTL1,
NOL3, ZNF428, ABHD3, RASSF3, KLF3, MAP2, PTPRD, HEXIM2, PEG10, PSAP, AHNAK2, CDK18, SLC44A2, CLDN3, TRIM2, SDHAF4, HHEX, UQCRB, BCAM, DGAT1, STMN2, TMT1A, PPL, ING4, TMEM67,
CARHSP1, GPRC5C, SUSD2, TWSG1, SEMA4D, DHRS13, PBXIP1, ADCK5, RCAN3, DAP, FZD2, IGFBP2, RUSC1, RNF181, RAMAC, DENND5B, ABAT, CDA, CDK6, TPM1, MRNIP, PCMTD2, ARNT, ABCC2, LRRC41,
B2M, DERPC, OTX1, MMP14, NEBL, MCRIP1, ZNF250, FZD7, ZFP36L2, SPNS1, DHTKD1, MAN1A1, YAP1, FGFBP1, RFX7

Down-regulated or lower (148):
- ABCA12 (ATP binding cassette subfamily A member 12)
- ABCB1 (ATP binding cassette subfamily B member 1)
- ADAM19 (ADAM metallopeptidase domain 19)
- AEN (apoptosis enhancing nuclease)
- AGAP1 (ArfGAP with GTPase domain, ankyrin repeat and PH domain 1)
- AKAP12 (A-kinase anchoring protein 12)
- AMOT (angiomotin)
- ANKRD22 (ankyrin repeat domain 22)
- ANO1 (anoctamin 1)
- APOB (apolipoprotein B)
- ARL14EPL (ARF like GTPase 14 effector protein like)
- ATF6 (activating transcription factor 6)
- ATP13A2 (ATPase cation transporting 13A2)
- AZGP1 (alpha-2-glycoprotein 1, zinc-binding)
- BCAR3 (BCAR3 adaptor protein, NSP family member)
- BRD7 (bromodomain containing 7)
- CABLES2 (Cdk5 and Abl enzyme substrate 2)
- CEP63 (centrosomal protein 63)
- CKM (creatine kinase, M-type)
- COQ2 (coenzyme Q2, polyprenyltransferase)
- CPA4 (carboxypeptidase A4)
- CRELD1 (CRELD disulfide isomerase 1)
- CST6 (cystatin E/M)
- DDX60L (DExD/H-box 60 like)
- DEPDC7 (DEP domain containing 7)
- DHRS3 (dehydrogenase/reductase 3)
- DISP1 (dispatched RND transporter family member 1)
- DNAH12 (dynein axonemal heavy chain 12)
- DOCK11 (dedicator of cytokinesis 11)
- DST (dystonin)
- DUSP4 (dual specificity phosphatase 4)
- DUSP5 (dual specificity phosphatase 5)
- DYRK2 (dual specificity tyrosine phosphorylation regulated kinase 2)
- EGR1 (early growth response 1)
- EMC7 (ER membrane protein complex subunit 7)
- EPHA2 (EPH receptor A2)
- ETS2 (ETS proto-oncogene 2, transcription factor)
- F2RL1 (F2R like trypsin receptor 1)
- F3 (coagulation factor III, tissue factor)
- FAT4 (FAT atypical cadherin 4)
- FBXO31 (F-box protein 31)
- FGB (fibrinogen beta chain)
- FOSL1 (FOS like 1, AP-1 transcription factor subunit)
- FOSL2 (FOS like 2, AP-1 transcription factor subunit)
- FRMPD3 (FERM and PDZ domain containing 3)
- FRRS1 (ferric chelate reductase 1)
- GAS6 (growth arrest specific 6)
- GNB5 (G protein subunit beta 5)
- GZF1 (GDNF inducible zinc finger protein 1)
- HAS3 (hyaluronan synthase 3)
- HMGXB3 (HMG-box containing 3)
- IGFBP6 (insulin like growth factor binding protein 6)
- IL27RA (interleukin 27 receptor subunit alpha)
- ITGB3BP (integrin subunit beta 3 binding protein)
- ITPRIP (inositol 1,4,5-trisphosphate receptor interacting protein)
- JUN (Jun proto-oncogene, AP-1 transcription factor subunit)
- JUNB (JunB proto-oncogene, AP-1 transcription factor subunit)
- KCNN4 (potassium calcium-activated channel subfamily N member 4)
- KCTD5 (potassium channel tetramerization domain containing 5)
- KLF10 (KLF transcription factor 10)
- KLHL20 (kelch like family member 20)
- KLK6 (kallikrein related peptidase 6)
- LAMA3 (laminin subunit alpha 3)
- LDLR (low density lipoprotein receptor)
- LIFR (LIF receptor subunit alpha)
- LOXL2 (lysyl oxidase like 2)
- LTBP3 (latent transforming growth factor beta binding protein 3)
- MARK4 (microtubule affinity regulating kinase 4)
- MCPH1 (microcephalin 1)
- MGLL (monoglyceride lipase)
- MICAL2 (microtubule associated monooxygenase, calponin and LIM domain containing 2)
- MIDN (midnolin)
- MLPH (melanophilin)
- MYH15 (myosin heavy chain 15)
- NAB1 (NGFI-A binding protein 1)
- NAB2 (NGFI-A binding protein 2)
- NCKAP5L (NCK associated protein 5 like)
- NKD2 (NKD inhibitor of Wnt signaling pathway 2)
- NOCT (nocturnin)
- NR2C1 (nuclear receptor subfamily 2 group C member 1)
- NRP1 (neuropilin 1)
- NT5E (5'-nucleotidase ecto)
- NTN1 (netrin 1)
- OIP5 (Opa interacting protein 5)
- PACS2 (phosphofurin acidic cluster sorting protein 2)
- PAH (phenylalanine hydroxylase)
- PDP2 (pyruvate dehydrogenase phosphatase catalytic subunit 2)
- PIP (prolactin induced protein)
- PLAUR (plasminogen activator, urokinase receptor)
- PLXNB1 (plexin B1)
- PRELID3B (PRELI domain containing 3B)
- PRR14L (proline rich 14 like)
- RDH10 (retinol dehydrogenase 10)
- RPGRIP1L (RPGRIP1 like)
- RUNX1 (RUNX family transcription factor 1)
- SASH1 (SAM and SH3 domain containing 1)
- SATB2 (SATB homeobox 2)
- SAXO6 (stabilizer of axonemal microtubules 6)
- SBSN (suprabasin)
- SERBP1 (SERPINE1 mRNA binding protein 1)
- SERPINB8 (serpin family B member 8)
- SERPINE1 (serpin family E member 1)
- SESN2 (sestrin 2)
- SGSH (N-sulfoglucosamine sulfohydrolase)
- SH2B3 (SH2B adaptor protein 3)
- SIGIRR (single Ig and TIR domain containing)
- SIPA1L2 (signal induced proliferation associated 1 like 2)
- SLC19A2 (solute carrier family 19 member 2)
- SLC20A1 (solute carrier family 20 member 1)
- SLC35F2 (solute carrier family 35 member F2)
- SLC6A6 (solute carrier family 6 member 6)
- SLC7A11 (solute carrier family 7 member 11)
- SLCO4A1 (solute carrier organic anion transporter family member 4A1)
- SMAD3 (SMAD family member 3)
- SMOX (spermine oxidase)
- SPRY4 (sprouty RTK signaling antagonist 4)
- SPTA1 (spectrin alpha, erythrocytic 1)
- STC2 (stanniocalcin 2)
- STEAP1 (STEAP family member 1)
- SUCO (SUN domain containing ossification factor)
- SYNE1 (spectrin repeat containing nuclear envelope protein 1)
- SYTL3 (synaptotagmin like 3)
- TAX1BP1 (Tax1 binding protein 1)
- TDG (thymine DNA glycosylase)
- TENT2 (terminal nucleotidyltransferase 2)
- TGFB1 (transforming growth factor beta 1)
- TIAM1 (TIAM Rac1 associated GEF 1)
- TIAM2 (TIAM Rac1 associated GEF 2)
- TIMP1 (TIMP metallopeptidase inhibitor 1)
- TINAGL1 (tubulointerstitial nephritis antigen like 1)
- TMEM109 (transmembrane protein 109)
- TNFRSF10D (TNF receptor superfamily member 10d)
- TNFRSF12A (TNF receptor superfamily member 12A)
- TNFRSF6B (TNF receptor superfamily member 6b)
- TNS2 (tensin 2)
- TNS4 (tensin 4)
- TRIB3 (tribbles pseudokinase 3)
- TTLL4 (tubulin tyrosine ligase like 4)
- UPP1 (uridine phosphorylase 1)
- WSB2 (WD repeat and SOCS box containing 2)
- YOD1 (YOD1 deubiquitinase)
- ZFAND3 (zinc finger AN1-type containing 3)
- ZFP36L1 (ZFP36 like 1 zinc finger CCCH-type)
- ZG16B (zymogen granule protein 16B)
- ZNF444 (zinc finger protein 444)
- ZNF561 (zinc finger protein 561)
- ZNF669 (zinc finger protein 669)
- ZNHIT1 (zinc finger HIT-type containing 1)

Set: FR 180204
